Set: Raltegravir
Species: Homo sapiens
Database: Enrichr library LINCS L1000 Chem Pert Consensus Sigs
Set type: genes differentially expressed after treatment with a drug or compound
Resource: https://maayanlab.cloud/sigcom-lincs/#/Download

Up-regulated or higher (246):
ABCB1, ABCB4, ACAA2, ACP5, ADGRG6, AGPAT5, ANGPT1, AOX1, AP5M1, APOC1, ARPC5, ASS1, ATP5MG, ATP8A1, BIRC5, BMP4, C1QB, C7, CADM1, CAMK2N1, CARHSP1, CARMIL1, CBFB, CBX5, CCDC90B,
CD200, CD38, CD3D, CD53, CD58, CD69, CDC20, CDH2, CDK1, CDKN3, CDO1, CDR2, CEBPZ, CEP170, CGA, CHEK2, CHI3L1, CITED2, CKS1B, CKS2, CNIH1, COL4A3, COMMD8, CORO1A, COX5B,
CRABP1, CRIP2, CTSC, CXCL14, CXCL6, CYB5R2, CYTL1, DBI, DDX3Y, DENND1B, DEPTOR, DLGAP5, DNASE1L3, DSCC1, DSE, DTL, EIF1AY, ELP5, EPHA3, EYA1, FABP5, FAR2, FASTKD3, FBLN5, FGFR2,
FHL1, FXYD5, GAL, GALNT14, GAS1, GINS2, GMFB, GOLT1B, GPC4, GPI, GPM6B, GPR37, GPX7, GREM1, GSTT1, HILPDA, HMGCS2, HNRNPAB, HOMER1, HOXC10, HOXC6, HPGD, HSD17B2, HSD17B6, HSPA2,
HTATIP2, IDH3A, IFITM1, IGFBP4, IL1R2, IL32, IMP3, IMP4, ITGAE, KAZN, KDM5D, KHDRBS3, KIF14, KLRB1, KMO, KRT8, LACTB2, LAGE3, LCK, LGR4, LIPT1, LMNB1, LSM5, MAD2L1, MAGEA12,
MAGI2, MAPK13, MCM6, MCOLN1, MCUB, MDFIC, MGAT2, MGLL, MIF, MMP1, MRPL13, MRPL15, MRPL34, MT1E, MT1F, MT1G, MT1H, MT1HL1, MT1X, MT2A, NANOG, NELL2, NES, NETO2, NNMT,
NOP16, NPAS2, NPTX2, NPY, NPY1R, NR2F6, NT5DC2, NUP210, OPN3, P2RX5, PCNA, PFDN4, PFDN5, PHACTR2, PLAC8, PLIN2, PLK1, PLOD2, PNO1, POLE2, POLR2I, PON2, PPP1R3C, PRKCB, PRKCQ,
PROM1, PRPF4, PRPS2, PSMA3, PSMB8, PTPN13, PTS, PUF60, PXDN, RAB3B, RAPGEF5, RARRES2, RBP4, RFC2, RPA3, RPS4Y1, S100A8, SALL2, SAMD4A, SAP30, SEMA4C, SEMA5A, SERPINE2, SF3A2, SHROOM2,
SINHCAF, SLC19A2, SLC1A1, SLC38A1, SLCO4A1, SMPDL3A, SNRPE, SNRPG, SOX11, TFPI, TFPI2, THAP1, THBS2, THSD7A, TIMM8B, TIMM9, TM4SF4, TMEM126B, TMEM158, TMEM176A, TMEM176B, TMEM243, TMEM45A, TMEM70, TMX1,
TNC, TNFAIP8, TNFRSF11B, TP53, TPBG, TPD52L1, TPRKB, TRAPPC4, TSPAN13, TSPYL5, TXNDC9, UGT2B28, UNC50, UXT, VAMP8, VCAM1, WASF1, XYLT1, ZDHHC13, ZNF468, ZNF544

Down-regulated or lower (244):
ABCC5, ACO2, ACSL5, ADAM9, AGR2, AHCYL1, AHNAK, AKR1C1, AKR1C3, ALDH3B1, ALDH6A1, AMDHD2, AOAH, APOBEC3B, APOBEC3G, APOLD1, ARHGAP29, ATF3, ATF4, ATP2B4, ATXN1, AZGP1, BAD, BCL3, BHLHE40,
BLVRB, BPHL, BRD2, BTG2, C2CD5, C5AR1, CALML3, CAP2, CAPN2, CASP10, CBX7, CCND1, CCNL1, CDKN1A, CES1, CKM, CLDND1, CLIP4, CNN3, COG5, COL15A1, COL16A1, COL3A1, COL4A5, COL5A1,
COL5A2, CRISP3, CX3CR1, CXCL2, CXCL3, CXCL8, CYBB, DDIT4, DEFB1, DEPP1, DLD, DLX2, DMBT1, DMD, DMXL2, DPEP1, DRC9, DSP, DST, E2F2, ECI2, EDNRA, EFNB2, EIF2S3, ELOVL5,
ENC1, EPHX1, F13A1, FAM117A, FBN1, FDPS, FGFR3, FMO1, FOLR1, FOSB, GASK1B, GBP1, GCLC, GJA1, GNA15, GPC3, GPM6A, GPRC5A, GREB1, GSDMB, GSTA1, HMOX1, HSP90AA1, IDH1, IFI27,
IFI44, IFI44L, IFRD1, IGF2BP3, INPP4B, IRS2, ITGA6, ITGB4, JAG1, JCHAIN, JMJD1C, KCTD12, KLC1, KLF2, KLF4, KLF5, KLHL21, KLK11, KLK5, KRT14, KRT15, KRT17, KRT5, KRT6A, LAMB2,
LCN2, LGR5, LMNA, LPIN2, LRIG1, LSS, MAGEB2, MAGED2, MAST4, MDK, MECOM, MEF2C, MEIS2, MKRN1, MLPH, MMP11, MNAT1, MSLN, MSMB, MSX1, MUC16, MXI1, MYBPC1, MYH9, MYOF,
NEK9, NPL, NQO1, NRP1, NTRK2, NUPR1, OAT, OGT, OSGIN1, PALLD, PALMD, PBX3, PBXIP1, PCYOX1, PDGFC, PEG3, PER3, PFKM, PGGHG, PIR, PLAUR, PLCB3, PLD3, PLEKHS1, PLXDC1,
PMM1, PODXL, PPP1R13B, PRKCA, PRR4, PRUNE2, PSME4, PTP4A3, RAB11FIP1, RAPGEF2, RCBTB2, RELB, RGCC, RGS1, RNF167, RPS6KA5, RXRA, S100A2, SAT1, SCGB1D2, SCGB2A1, SCGB2A2, SCPEP1, SELENOP, SEMA3C,
SERPINA1, SERPINA3, SERPINA5, SERPINI1, SFN, SFRP4, SFTPA2, SLC7A11, SMC1A, SNAP25, SORD, SOX17, SOX9, SPARCL1, SPRED2, SQSTM1, STX18, TACC1, TFF3, TJP1, TLK2, TLR4, TMC5, TNFAIP2, TNFAIP3,
TNFRSF1B, TNFSF10, TNFSF4, TNNC1, TNNT1, TPPP3, TSPAN8, TTC3, TUBB2A, TXNIP, UBE2H, USP18, VSNL1, VWF, WLS, YPEL5, ZBTB38, ZDHHC11, ZEB1
